# DDX28

Organism: Homo sapiens
Source: CM4AI KOLF21J CRISPRi Gene Perturbation Atlas, Harmonizome

Up-regulated genes (210):
ABHD17A, ACSL1, ACTRT1, AGR2, AKR7A3, ALDH3A1, ALDH3B1, ALDOB, ALOXE3, AOC1, AP1S2, APLP2, APOBEC4, APOC2, ARHGAP24, ASB14, AWAT1, BRWD1, BTK, C11orf86, C1orf162, C6orf118, C6orf163, CA1, CABIN1,
CARD16, CASQ1, CCDC141, CCDC170, CCDC197, CCDC24, CCNB3, CD200R1L, CD300LG, CDSN, CEACAM8, CEBPD, CIMIP3, CLDN16, CLEC18B, CLEC19A, CLEC1A, CNGB3, CP, CT55, CTXND1, CXCL16, CXorf58, CYP26B1, DHX58,
DIAPH1, DLX2, DNAI7, DQX1, EDAR, EIF3F, ELF4, EPB41L4A, ERICH3, ERICH4, ERLN, ESS2, EXOC1L, F2, F7, FAM228B, FFAR4, FHAD1, FOXC1, FOXG1, GALP, GARIN6, GBP6, GCAT, GMNC,
GOLGA6L2, GPR20, GRM5, GUSB, H2BC1, H3-5, HLA-DQA2, HNF1B, HOPX, HUS1B, IGSF9B, INHBB, INSM1, IQSEC3, IZUMO3, KCNA7, KCNRG, KIF2B, KLB, KLF9, KLLN, KRT20, LASP1NB, LOC124900192, LY6K,
MAMDC4, MAP3K7CL, MEGF8, METTL3, MMP3, MPL, MS4A18, MS4A5, MS4A6A, MT1X, MTERF3, MUC16, MYPN, NBEA, NDRG2, NKX6-1, NPPA, NPR3, NT5C1B, NUTM2B, NXPH4, OR51I2, ORC5, PAX6, PCDHGB1,
PDLIM4, PDZD2, PGBDF, PIK3R6, PIWIL3, PLA2G12B, PLAAT2, PLAAT4, PMM2, PRKAR1A, PRR35, PRSS21, PSCA, PTGFR, PTH2, PTK6, PVRIG, PYDC1, RAB11A, RAB40A, RAB43, RAD51AP2, RAP1GDS1, RAPGEF6, RASSF10,
RBBP8NL, RPL36A, RRAD, SCGB2B2, SCGB3A1, SCNN1D, SERPINA1, SGTB, SH2D1B, SHISA3, SIGLEC7, SIX6, SLC15A5, SLC22A8, SLC30A2, SLC33A2, SLC36A2, SLC6A4, SLFN11, SMCHD1, SOX18, SOX6, SPINK9, STARD3, STIM2,
SUCLG2, SULT1A1, TAS2R13, TBC1D10C, TBC1D25, TBX3, TCAF2, TCEA1, TFAP2A, THBD, TLR8, TMC4, TMED2, TMEM151A, TMEM190, TMEM61, TNR, TNS2, TRIM31, TRIM42, TRPM8, TXNDC8, UBE2QL1, UBXN2A, VSIR,
WDR20, YIPF5, ZAR1L, ZNF556, ZNF572, ZNF575, ZNF654, ZNF671, ZNF764, ZNF835
